GPRC5B knockdown 96h A549
Homo sapiens, Enrichr library L1000 Kinase and GPCR Perturbations

Set type: genes differentially expressed after knockdown, knockout, mutation or overexpression of the named gene
Resource: https://clue.io/

Up-regulated or higher (300):
RAD51B RASA1 ESS2 RDH8 TAF1 GOLGA6A SNTG2 KCNJ6 NDST1 PLSCR4 SIGLEC5 ZNF177 KLHL28 FTSJ3 KDM4A PTENP1 FAM234B KLF11 RNASE2 HS2ST1 EMX1 NGLY1 ALOXE3 MMP25 LILRB3
ZNF236 RANBP10 EFR3B PRKACG HCFC1 KLHL29 CEP41 URB1 PTGER3 DIO2 NFATC3 RPS14 CIITA GRP PLAC4 BMP3 KRTAP5-8 C9ORF38 RRN3P1 KLHL35 FAAP24 DNASE1 MANEA CDON SH3GLB1
MTMR10 SNX29 NCR1 MAPK10 ALDOC ITPKA CXCR1 ZNF426 KLF15 RMI1 PLEKHG3 ZNF500 PCDHB12 LPCAT3 HOXA3 SLC4A5 TUBB7P CBLL1 TBC1D29P MST1L TPT1P8 METTL22 KIR2DL1 OXCT2 NUPR1
PDE4B PSMA5 TRIP11 ZNF324B SLC24A2 XRCC6 NADK SUSD4 PSME3IP1 SHC1 MED25 KCNJ5 CDH15 INE1 TUT1 GPR75 HRH3 PZP ZNF224 ERN1 TTC38 CHRNA10 IL18RAP ATP5PB OR3A3
ASIP LENEP TKFC CYRIB C11orf21 GOLGA8G ARHGEF15 PAAF1 EIF1 RNGTT HBEGF TOM1L2 BMP10 ATP5PF CHRM4 SLC12A5 ITGAM CASP4 KRT24 DEPDC5 NPRL3 MYO9B GALE DPP6 SCAND2P
SIGLEC8 GUF1 NUDT7 UNC45A MRPS11 KRT33B INTS1 CTNNA3 CEP83 ADRA2B NAIP EPN1 IL1RAPL2 GLP1R RUBCN ELF4 KIR2DL5A TLE6 CD40LG UNC5C ZNF862 HAP1 ADAMTS7 GRM7 IGF2-AS
ADORA1 NR6A1 NCF4 LOC100131532 MC5R PAWR LOXL3 SHISAL1 SMAD5-AS1 FER AICDA BRD7P3 PRAMEF10 SMIM2 PPIL6 NPEPL1 ATN1 TEP1 HTR1A API5 COX10 COQ8A GLRX LOC100093698 CACNA1E
ANGEL2 ULBP1 FCF1 TSNAXIP1 ATP8A1 ZMIZ1 KMT2D MS4A5 PDE7B SLC12A6 MAB21L2 IGSF9B CADM3 RPS17 TBXA2R FASN NOTCH3 CEND1 KCNC1 MAPK8 PREX2 ELP4 ABHD6 LINC00260 CD22
ATG10 ZNF335 SRCAP ZNF518A MRPS34 RGSL1 IL3RA PIDD1 TBX6 ALDH1L1 SNRNP70 TSHB ZFHX2 PPP1R10 IFNA7 CHRNE IFNA17 OR2S2 NCF2 CINP POTEKP SLC26A1 MEG3 AOC2 CXXC4
HSP90AB1 RASGRP1 B3GALT5 SGCD NPVF DNAJB4 BCKDHA VANGL1 HEMK1 RGS6 SNRPD2 MAP3K7 BMP8B TMEM70 TBC1D30 KLK13 MBD1 SCN8A SERPINA3 NDOR1 OR2H2 STEEP1 LRRC1 TNFSF11 DNAJC4
MLANA TMEM165 LAIR2 ASIC2 SLC35E1 MRPL46 TAS2R14 CFI DUX4L8 GJC2 CRHR2 MMP17 KCNA10 GAL FAM215A TMEM8B CFDP1 DNAJA4 TAPT1 GABARAPL2 RBP3 UCHL5 MTSS2 KCNA6 SLC2A11
BTN3A1 PACC1 SYT12 AMN CSHL1 TAAR2 DCAF1 TEX41 THRB ZNF770 NR2F6 TJAP1 PSMD5 TTLL1 OMG WNT6 AP5S1 MED12 COBLL1 MASP2 ST7L MTOR ANKS1A RFX1 PCNP

Down-regulated or lower (300):
ABCB8, ABCB9, ABCD2, ABHD11, ACAP2, ACE, ACP5, ADAR, ALKBH4, ANAPC15, ANKRD7, ANKS1B, APH1B, APPBP2, ARAF, ARHGAP33, ASCC3, ATF6B, ATOSB, ATP1B1, ATP5IF1, ATP6AP1, ATP6AP2, AVP, BAZ2A,
BBLN, BMP6, BMPR1B, BORCS8, BPNT2, BRD3, BTN1A1, BUB1, BUD31, C11ORF48, C1orf174, CA5BP1, CACNA1B, CAMLG, CAPN10, CBX5, CCDC28B, CCDC91, CCL21, CCR10, CD177, CD3G, CDC23, CDC6, CDH6,
CDK5, CDKN2B, CDKN2D, CELA3A, CEP164, CEP55, CGREF1, CHGB, CLN5, CLTA, COL4A1, COPS7B, COTL1, CPA1, CRNN, CRY2, CRYBB2P1, CRYGA, CT62, CTF1, CTNS, CTSB, CTSD, CUL9, CXCR6,
CYLC1, CYP2B7P, CYP2F1, CYP2R1, DEXI, DGKB, DKFZP434A062, DLG4, DOCK5, DOK3, DUSP14, ECEL1, EDA2R, EGLN2, EIF4EBP2, EIF4G1, EMSY, ETV2, EVPL, EXOSC2, F12, FBXO3, FOXB1, FOXD3, FOXO3,
FZD6, FZR1, GABPA, GDAP1L1, GDF15, GLB1L, GLCE, GLI1, GOLGA7, GP1BB, GP9, GPR135, GRIN2D, GTF2A2, GTF2F1, GTF2IRD1, GUCY2D, GZMM, HAAO, HEATR3, HGC6.3, HIGD2A, HLA-DRB4, HMGN1, HMGXB3,
HNF1A, HNRNPUL2, HRH1, ID1, IFNA6, IMP3, IPO8, KCNA3, KCND1, KDM3B, KHK, KIF5C, KPNA3, KRT8, LARP4, LBH, LCMT1, LDHAL6B, LEPROTL1, LFNG, LMTK1, LOXL2, LRCH4, LRRC37BP1, LTBP3,
LTC4S, MAZ, MED9, MGAT4B, MGAT5, MLEC, MOS, MPL, MRPS12, MRPS18A, MTHFR, MVB12B, NAA80, NAPG, NEFL, NEK2, NIN, NIPA2, NIPSNAP1, NKX2-8, NOL10, NOS2, NRIP2, NT5C, NUP188,
NUP205, NUP50, OGG1, PAIP1, PAK4, PBLD, PCDHA10, PGK2, PGM1, PHF3, PHOX2A, PIK3R4, PIN1P1, PIWIL1, PLEKHB2, PLEKHH3, PLK4, PMS2P3, PNLIPRP1, POU6F1, PRDX3, PRKAA2, PSD, PTDSS1, PTGDR,
PTPRS, PYCR3, RAB8A, RAI1, RAN, RANGRF, RBBP9, RBM34, RBM39, RBM6, RBMXL2, RCE1, RCN2, RECQL5, RER1, REXO4, RLF, RNF126P1, RNF40, RPAP2, RPLP1, RPN1, RPN2, RPS2, RRAGA,
RYK, SAC3D1, SAMD4A, SAP130, SCAMP2, SCG2, SEC24C, SETD2, SLC11A2, SLC13A2, SLC22A4, SLC22A6, SLC35A5, SMAD6, SMAGP, SMUG1, SNX11, SOS2, SP3, SPAG1, SPRR2C, SPTBN2, SSH1, STK11, STX17,
SUZ12, SYT1, SYT5, TAOK2, TBC1D12, TBC1D9B, TBL2, TBX2, TGFBR2, TGS1, TKT, TM2D3, TMEM106C, TMEM248, TMEM255A, TMPRSS2, TOR1A, TP53TG5, TPI1, TRIM24, TRIM3, TRIP12, TRMU, TSG101, TSKS,
TSPAN14, TSPO2, TSSK1B, TTC12, TTC28, TUBA4A, TUBG2, TYMS, ULBP2, UMOD, UNC93B1, VEGFB, VGLL4, VSTM4, VWA7, ZBP1, ZCCHC10, ZFR, ZGPAT, ZNF140, ZNF227, ZNF239, ZNF432, ZNF484, ZWINT
